Organism: Homo sapiens
Source: Harmonizome dataset Tahoe Therapeutics Tahoe 100M Perturbation Atlas
Set type: drug perturbation
Association: gene-drug perturbation associations by differential expression of gene following drug perturbation
Measurement: gene expression by RNA-seq

Increased expression (100):
- LOC112694756 (uncharaterized LOC112694756)
- MACF1 (microtubule actin crosslinking factor 1)
- KCNMA1 (potassium calcium-activated channel subfamily M alpha 1)
- SMAD3 (SMAD family member 3)
- PBX3 (PBX homeobox 3)
- HIVEP2 (HIVEP zinc finger 2)
- ATXN1 (ataxin 1)
- DST (dystonin)
- PALM2AKAP2 (PALM2 and AKAP2 fusion)
- NDRG1 (N-myc downstream regulated 1)
- BCAR3 (BCAR3 adaptor protein, NSP family member)
- FNDC3B (fibronectin type III domain containing 3B)
- DCBLD2 (discoidin, CUB and LCCL domain containing 2)
- IMMP2L (inner mitochondrial membrane peptidase subunit 2)
- CEP250 (centrosomal protein 250)
- PICALM (phosphatidylinositol binding clathrin assembly protein)
- FMN1 (formin 1)
- SVIL (supervillin)
- NUP58 (nucleoporin 58)
- AHNAK (AHNAK nucleoprotein)
- CRIM1 (cysteine rich transmembrane BMP regulator 1)
- CTNNA1 (catenin alpha 1)
- SAMD4A (sterile alpha motif domain containing 4A)
- AGAP1 (ArfGAP with GTPase domain, ankyrin repeat and PH domain 1)
- TANC2 (tetratricopeptide repeat, ankyrin repeat and coiled-coil containing 2)
- RUNX1 (RUNX family transcription factor 1)
- MPRIP (myosin phosphatase Rho interacting protein)
- YEATS2 (YEATS domain containing 2)
- ITGA2 (integrin subunit alpha 2)
- PITPNC1 (phosphatidylinositol transfer protein cytoplasmic 1)
- HNRNPA2B1 (heterogeneous nuclear ribonucleoprotein A2/B1)
- NT5E (5'-nucleotidase ecto)
- ASXL1 (ASXL transcriptional regulator 1)
- PRRC2B (proline rich coiled-coil 2B)
- MYH9 (myosin heavy chain 9)
- FLNA (filamin A)
- PANX1 (pannexin 1)
- NIBAN2 (niban apoptosis regulator 2)
- AHNAK2 (AHNAK nucleoprotein 2)
- ATM (ATM serine/threonine kinase)
- TGFBR2 (transforming growth factor beta receptor 2)
- UQCC1 (ubiquinol-cytochrome c reductase complex assembly factor 1)
- SCAF8 (SR-related CTD associated factor 8)
- RAD23B (RAD23 nucleotide excision repair protein B)
- PJA2 (praja ring finger ubiquitin ligase 2)
- ANKRD36 (ankyrin repeat domain 36)
- DERA (deoxyribose-phosphate aldolase)
- ITCH (itchy E3 ubiquitin protein ligase)
- BIRC3 (baculoviral IAP repeat containing 3)
- MBNL1 (muscleblind like splicing regulator 1)
- NPTN (neuroplastin)
- FMNL2 (formin like 2)
- ZNF292 (zinc finger protein 292)
- PLEC (plectin)
- PPFIBP1 (PPFIB scaffold protein 1)
- HNRNPU (heterogeneous nuclear ribonucleoprotein U)
- VPS13A (vacuolar protein sorting 13 homolog A)
- PRELID2 (PRELI domain containing 2)
- PRPF8 (pre-mRNA processing factor 8)
- SLC39A9 (solute carrier family 39 member 9)
- DNAAF9 (dynein axonemal assembly factor 9)
- NONO (non-POU domain containing octamer binding)
- VPS13C (vacuolar protein sorting 13 homolog C)
- CTNNAL1 (catenin alpha like 1)
- EXOC6B (exocyst complex component 6B)
- TRIO (trio Rho guanine nucleotide exchange factor)
- STEAP3 (STEAP3 metalloreductase)
- NALCN (sodium leak channel, non-selective)
- PRRC2A (proline rich coiled-coil 2A)
- SRRM2 (serine/arginine repetitive matrix 2)
- HMGA2 (high mobility group AT-hook 2)
- HELZ (helicase with zinc finger)
- CD59 (CD59 molecule (CD59 blood group))
- SNRNP200 (small nuclear ribonucleoprotein U5 subunit 200)
- NPAS2 (neuronal PAS domain protein 2)
- FBXL5 (F-box and leucine rich repeat protein 5)
- AKAP12 (A-kinase anchoring protein 12)
- TRRAP (transformation/transcription domain associated protein)
- ARFGEF2 (ARF guanine nucleotide exchange factor 2)
- CRY1 (cryptochrome circadian regulator 1)
- EIF4H (eukaryotic translation initiation factor 4H)
- ARCN1 (archain 1 coat protein complex I subunit delta)
- ANO6 (anoctamin 6)
- WWOX (WW domain containing oxidoreductase)
- PER1 (period circadian regulator 1)
- USP9X (ubiquitin specific peptidase 9 X-linked)
- FHIP1A (FHF complex subunit HOOK interacting protein 1A)
- CAPRIN1 (cell cycle associated protein 1)
- GLS2 (glutaminase 2)
- KIAA1549L (KIAA1549 like)
- CLTA (clathrin light chain A)
- EP300 (EP300 lysine acetyltransferase)
- RBM15 (RNA binding motif protein 15)
- HIPK3 (homeodomain interacting protein kinase 3)
- SMURF2 (SMAD specific E3 ubiquitin protein ligase 2)
- KIAA1671 (KIAA1671)
- EEF2 (eukaryotic translation elongation factor 2)
- PTPRK (protein tyrosine phosphatase receptor type K)
- PHC3 (polyhomeotic homolog 3)
- HJURP (Holliday junction recognition protein)

Decreased expression (100):
GAPDH, MT2A, TMSB10, VIM, FTL, PABPC1, PTMA, POLR2A, HSP90B1, RPL19, RPS29, RPS13, RPL31, RPL37A, HILPDA, B2M, HSP90AA1, TAOK3, RPS8, TPT1, MAP1B, PKM, AKAP9, RAB1A, HLA-B,
CD44, RPLP1, RPS6, TAF1D, GOLGB1, POTEF, RPL7A, HSPA5, WSB1, RPL35A, CCDC88A, ZC3HAV1, BRD4, RPS12, RPS27A, RPS11, EIF1, MTDH, SETD5, RPL12, CCNH, HSP90AB1, RPL11, S100A9, MIS18BP1,
NKTR, RPL26, RPS23, RPS15, DYNLRB1, UBR2, HM13, RPLP0, RPS25, VDAC1, ZSWIM6, S100A10, EGR1, RPS17, ATP1B3, SREK1, NCOR1, FBXO11, S100A6, TAF7, GOLGA4, RPL5, RPS10, USP36, UBE2D3,
RPL15, IGF2, SMC4, CBFA2T2, ARID4B, HERC4, RPL8, RPL9, MDM2, HLA-A, CALM1, IARS1, MYO9B, RPL38, PIBF1, AP3B1, RAB7A, TRA2A, H3-3B, SCD, ZNF609, RPS24, RICTOR, SSH2, LRRFIP2

Set: Abiraterone acetate_SW 1271
Abiraterone acetate perturbation in SW 1271 cell line (Tahoe Therapeutics)
